Gene list: CRCGN008_HEPG2_24H:H03
Species: Homo sapiens
Database: Harmonizome dataset Carcinogenome Chemical Perturbation Carcinogenicity Signatures
Description: p-rosaniline.hcl 10.0 um perturbation at 24 h in HEPG2 (Carcinogenome)
Set type: small molecule perturbation
Association: gene-small molecule perturbation associations by differential expression of gene following small molecule perturbation
Measurement: gene expression by L1000 assay

Increased expression (475):
CDPF1, TXNRD1, INPP1, TRIB3, TIMP2, LRP10, DDIT4, GFOD1, POLD4, PHKA1, FHL2, NR1H2, LSM6, MTHFD2, ZFP36, FOSL1, ARHGEF2, VAT1, MYC, EIF4EBP1, IL4R, ANO1, PDGFA, RAB11FIP2, NPDC1,
IER3, MOK, UBQLN2, BPHL, SQSTM1, GSTZ1, ABHD4, KIFBP, CAB39, DRAP1, ADO, ACOT9, GFPT1, EGR1, ADRB2, YARS1, BACE2, AARS1, P4HTM, MVP, DSG2, TES, CCL2, STX1A, KLHL21,
RELB, BZW2, CLPX, NMU, PTK2, SQOR, HOXA10, TRIB1, STXBP2, ATF4, KCNK1, CYCS, PTPN12, MACF1, CASC3, SLC35F2, PPARD, MAPKAPK2, GARS1, DYNC1H1, HERPUD1, IGFBP3, NARS1, IGF2R, WDR13,
MICALL1, PCDHB11, HSD3B2, GPER1, MBNL2, NPC1, ITPRID2, CAMTA2, PRKCQ, KDM6B, EIF2B2, PPP2R3C, CDK17, SARS1, RALB, SMAD3, CDCA4, IGF2BP2, PCK2, GLRX, PRAF2, TGFB1I1, DNAJB2, MAPK13, TERF2IP,
RRAGA, SCRN1, RFNG, NUP58, PEX11A, ARL8B, NOSIP, ATP1B3, PRKCD, MFNG, CARS1, SNX6, ZMIZ1, CSNK1E, TWF2, TARS1, ZZZ3, SRC, ZFP69B, ABL1, TM4SF20, GRB10, HECTD3, MEF2B, BMAL2,
EPN2, IFRD1, GIPC1, RAP1GAP, LARP6, EPS8L3, MGLL, RAB33A, BMP10, ALAS1, INHBE, MBNL1, SH3GLB1, VEZT, CLIP4, ARPIN-AP3S2, BLVRA, MAP7D1, ADGRG1, BNC1, CCDC68, ZNF589, SPX, ARID4B, SHB,
HMGA1, CDC42BPB, LOC128125814, MAP1LC3B, CD40, MT1G, PROSER1, DRD1, UBR4, NT5E, USP3, PPARG, NANOS3, PLEKHM2, STAP2, NGRN, NR5A1, AHNAK2, OLA1, HOXB8, CDK5R1, ANKRD10, ZNF804A, TRIM8, PSEN1,
SERPINB2, TRIM13, KCNC1, SYNGR3, CLTB, MEF2D, ZNF227, RAB8B, PSMD2, CSRNP3, KIF13B, CYP11B1, ZYX, ABCC3, SUPT6H, CDC42EP1, MAFF, GTF2E2, DNAH17, RRP12, MSI1, TNIP2, LGALS8, ZBTB35, VPS26A,
CDA, PFKFB3, GNPAT, NCK1, HGS, IL37, TFE3, TP53BP2, G0S2, PPM1E, LAD1, DCAF4, ANKRD11, H2BC21, PRKN, CAB39L, C2CD2, MCOLN3, DYNC1I2, TIPARP, PLXNB3, IST1, BRSK2, IRX4, HPSE,
PMAIP1, GADD45B, CTNNAL1, SPINT1, WARS1, NRBF2, ITGB5, GDI1, DNMBP, MBTD1, SLC38A2, CRX, SMTN, VPS4A, DLGAP4, CLIP2, PPP2R5A, LGALS4, UGDH, TOMM34, ATF6, N4BP3, DOCK6, ITPKA, KCNN3,
DUSP6, SEMA3B, CDK7, FNTA, ASNS, DDX19B, PXDC1, SERPINB8, MAGIX, THSD7A, IMP4, OGDH, IL36R, ELF4, NAB2, CEP170B, ZNF141, HS2ST1, ADAMTS6, VAC14, MYH9, TMC7, CDCP1, LPGAT1, ZFAND1,
ADGRE5, TFF2, GRM3, GTPBP2, MGAT4B, PCNP, TSC22D3, RAB9A, SLC3A2, RAB3B, ADPRM, ZC3H15, PDE6C, HOMER2, MSN, DBN1, CAMKV, KIFC3, UFM1, P2RY10, LRRC8B, DENND4C, IER2, SMIM44, VGLL4,
H2BC6, EHD2, SPSB1, CYP17A1, MAFG, SLC25A13, ZFP36L1, RAB3GAP1, RASGRP3, MAP3K9, CPLANE1, ASAP2, EHMT1, ADAP2, MIDEAS, RHOG, SART1, KDM5A, CLCF1, PPP1R26, PLA2G4C, CCT5, TNIP1, PHOSPHO2-KLHL23, TIMM9,
GNAT2, LONRF3, ARHGAP22, NCKAP1, ZSCAN9, ARL14, MT1H, HEATR1, MUC13, HKDC1, SCRT1, INF2, PLOD3, PPIL6, SOX4, CRYBA4, RHBDF1, ACVR1, FEZ2, PTPRF, RUFY1, PLA2G2F, MYO5A, MRPS22, PLK3,
ZXDB, MCHR1, FGF20, TEAD3, VSIG2, EPRS1, CNTNAP3B, EHD4, CACNA1C, HTR2A, SEC62, TM4SF4, RB1CC1, KLHL4, IARS1, LCOR, MEP1B, TMEM156, ZNF682, SLC35F5, SPMAP2, RAP1A, RPF1, OXCT2, DBNDD2,
YY1AP1, CEBPB, CCDC92, SPATA1, PAQR5, ELOA2, THAP9, RBM41, HOOK1, FAABTP, MKNK2, POGK, RABGEF1, ITPR3, DSG1, OSGIN2, JAK1, SERPINB7, YIPF4, FURIN, ZNF410, IL2, GABPB1, AADAC, CYTH2,
TLN1, DOHH, KIAA0408, FBXO28, DOP1B, GTF2IRD1, TXLNG, PORCN, FTSJ1, ZNF585B, VPS4B, CMKLR2, LBP, GLRX2, UNC13D, CRIP2, RIPK1, HSPB6, PHLDA2, EFNA2, ZNF132, CD55, KIF24, MBD1, PPP2R1A,
CIDEA, GBE1, FEZF2, HSPBAP1, CTAGE8, ARL5A, CPEB1, KISS1, WNT3, PSAT1, GNB5, SGPP1, TAF4B, MTMR11, ETV3, PROCR, IL1RAPL2, FUT1, IL1RAPL1, PPP1R13L, PRDM14, LIM2, MT1M, PCDH11X, RRAGC,
TLK2, BECN1, ACTN4, ST8SIA3, CCL27, AIRIM, AOC1, CCL22, UBE2H, WASHC4, ALX3, EGFR, FILIP1L, UNC93A, CSDC2, LRP1B, CHRM2, SLC19A3, RTN2, GNA13, OR10H3, PURG, PLA2R1, PLA2G4A, VPS37B

Decreased expression (397):
TCTN1 B4GAT1 MYBL2 ISOC1 ICAM3 ALDOC CD320 NT5DC2 PGM1 COG7 ZW10 CDC20 CCNA2 STMN1 POLE2 AURKB TCTA MELK PSRC1 TMEM97 CETN3 HMGCS1 TARBP1 HMGCR PGAM4
PLK1 PLEKHJ1 TMEM109 NFIL3 HSPA1A SUV39H1 FDFT1 MLEC CDK1 NLRP2B CCNB1 HAT1 TOP2A FIS1 PCNA BIRC5 CTSL PARP1 DERA DCK NUP85 GLOD4 ADI1 BCL7C SOAT2
ITGAE CHEK2 HSPB1 NUCB2 POLR1A POP5 TRIP13 MYCBP DDB2 SNRNP25 ASF1B TEDC2 AKR7A2 SLC37A4 ACAA1 FEN1 TBC1D10C RPA3 LRIG1 GTF2A2 MIS18A LMNB1 THAP11 PAFAH1B3 HADH
PRPF4 LAGE3 PCBD1 POLR2I PAGR1 PSME2 SLC39A7 MRPL12 UBE3C CDCA3 SDF2L1 UBE2C GLT8D1 DNMT1 GMNN SLC2A6 GDPD5 AMDHD2 PSMG1 TFDP1 S100A4 KIF15 CENPS-CORT CASP3 CENPM
CDC25B CDC45 TMEM106C TSPAN6 YKT6 LSM3 PYCR3 NUP93 PIK3R4 EPB41L2 MCM10 BUB1B TRAP1 ZNF200 GINS2 SCGB1D1 SLC2A4RG BDH1 KIFC1 FANCG SLC25A10 RPIA NUDT1 ECH1 PGRMC1
LGMN G3BP1 CD58 MAD2L1 LSM5 GAMT PCYT2 DHFR GINS1 HACD3 IDI1 HEBP1 VAV3 ARHGAP19 ABCB6 TARBP2 SLC25A1 CCNF CETN2 ATP6V0B PRR5 ALG6 MSMO1 CHAF1A P4HA2
ERI2 HSPA8 CENPX RBM14-RBM4 PRR7 FGFR4 TMCO1 PLCB3 TMEM14A KIF11 PSMB3 S100PBP PSMB9 H2AX HIRIP3 BLCAP SPAG5 ERCC6L DSCC1 DDX3Y PARN ZNF274 THADA HIRA HSD17B7
DECR1 ANAPC15 PROS1 CDC6 IDH1 TTC12 GTF2H4 NFKBIA TROAP MSH6 MGST2 NCAPD2 DCPS MSH2 CRELD2 PDIA5 UNC119B KIF4A SAC3D1 RBM15B SMCO4 LBR POLA2 UBL5 DGCR6L
COLGALT1 THAP7 NCAPD3 DBF4 SNX17 LMF2 PPIH TK1 ST6GALNAC2 SCML2 CHMP6 ARB2A GTF2H5 DEXI DONSON SPDEF GMPPB CEBPA BNIP3 STIMATE NCAPH LSM4 RACGAP1 NTHL1 RMI1
STUB1 SORD ATAD3A BMP4 NAA40 NME4 SH3D19 FANCI ORC6 CCNE1 CBR1 DHCR7 SMARCAL1 PDIA4 PIGF CCDC85B MS4A6A CRADD UNC119 TERT CKS1B VRK1 CHRNB2 ICMT KIF18B
ELP5 PALB2 TMPO FZD7 UQCR10 GINS3 HSD17B8 CHIC2 PRUNE1 SHQ1 CDK4 RFC5 KIF22 FASTKD5 LIME1 TRMT5 ALDH5A1 PCCB ENTPD7 DAG1 MRPS7 RALY CNOT9 RXRA TSEN2
PTGES3 RBX1 ERBB2 SRSF9 MAGEC2 NAGA COQ3 ASB13 NNT POMGNT1 SPA17 MRPL17 NUP37 WNT5A PIMREG POLE3 DFFB TSKU XPO1 KBTBD4 HMGA2 MLF1 MAP4K1 RAB36 PECR
RAD54L SNRPD3 KDELR2 DENND1C MXRA7 ANXA6 NUP107 NIPSNAP1 IQSEC1 SAMM50 THEM6 TGFB3 FAM111A VCAM1 KDM1A ORC3 FIRRM PRPSAP1 NEK4 HHAT ABHD14A C2CD5 CAND1 MANF ARMC6
SESN1 CCS CD99 TIMELESS AMT OIP5 PUF60 HMBS ASB9 SERPINF1 CHAF1B PDZD2 COL3A1 DSN1 MTFR1 DUT POLR2L TRAPPC4 THAP12 KAT8 RHBG MCM5 NAAA SFXN1 FBXL4
FBXL12 DROSHA UBE3B NEDD9 CEP43 SCAND1 LYRM9 ALDH7A1 ANKRD17 GNAI2 NCAPG2 CFAP20 PPP4C S100A1 PPT2 DCTPP1 TM7SF3 GALK1 UXT TCEA2 PNPO IRX5 UROS ACYP1 SLC2A9
WRAP53 TRAF6 LIPC CMTM6 UBE2L6 PBK CSTF3 UNG POLD1 ERI3 DHRS2 PGAP2 RWDD3 ATP7B RAD51AP1 FUS RFC3 RNASE7 IFT88 ARL6IP1 MRS2 HNRNPM
